# Minoxidil-83 mg/kg in CMC-Rat-Heart-3d

Organism: Rattus norvegicus
Source: Enrichr library DrugMatrix
Set type: genes differentially expressed in rat or human cells and tissues after a compound
Resource: https://ntp.niehs.nih.gov/drugmatrix/

Up-regulated or higher (300):
Sparc, Selenow, Lhfpl6, Lyve1, Luc7l2, Abcf1, Tmed9, Fh, Arrdc2, Npc2, Rpl39, Thbs4, Ptcd3, Tppp3, Col6a3, Phb2, Ivns1abp, Cops9, Fstl1, Rpl10, Cox7b, Plekhf1, Cops4, Chd4, Tbce,
Cox5a, Bsg, Dapk1, Rbm10, Adam15, Pld2, Loxl1, Prdx2, Dstn, Gpr21, Rps17, Spag9, H1f0, Eif2s1, Atp5po, Cdkn2c, Ldhb, Bst1, C1qb, Ppp3r1, Snw1, Tle5, Gsta2, Ak3, Atp5mf,
Atp5mc2, Tnfrsf12a, Sesn1, Fkbp5, Timp4, Emc10, Ifngr1, Enc1, Tcp11l2, Ndufb7, Tarbp2, Sumo3, Sln, Clpp, Id3, Sh3bgr, Rps20, Pnrc2, Pecr, Slain2, Eif4ebp1, Glod5, Cisd3, Aoc3, Slc7a6,
Popdc2, Ubqln1, Alas1, Uqcrc2, LOC690109, Mrpl17, Dsp, Trim63, Psmd2, Tmem14c, Mdh2, Kdelr2, Xpo7, Itm2c, Postn, Arid2, Trappc2l, Dnajc15, Bcas2, Tgm2, Mfge8, Gpnmb, Fhl1, Vps25, Furin,
Tnfsf12, Med1, Arhgap11a, Actn2, LOC120101643, Id1, Klf9, Fth1, Ece1, Zfp36l2, Stmn1, Obscn, Slc4a3, Zeb1, Tprg1l, Alpk3, Dab2ip, Ramp2, Sptbn1, Fgf9, Tagln, Gdi2, Cope, Sox18, Myl3,
Plec, Ctbs, Pnp, Sult1a1, Mrpl15, Tmcc2, Rrad, Agl, Col4a1, Rps19, Coq10a, Ndufb11, Atp5pb, Klc1, Calm3, Ndufa5, Xirp1, Npm1, Apoo, Ucp2, Cdc42, Adamts9, Rraga, Tacr1, Mcrip2,
Htra3, Nupr1, Ppp2ca, Cryab, Resf1, Itga7, Snrpel1, RGD1561181, Anxa5, Slc25a3, Txn1, Ppfibp1, Pcolce, Cd63, Anxa2, Gask1b, Dus1l, Dync1li2, Prph, Fam107a, S100a4, Ndufa3, Ptpa, Acta1, Cavin3,
Ndrg4, Samm50, Ssr2, Dlat, Rpl32, P4hb, Herpud1, Psmd4, Slc25a4, Ppp1ca, Col6a1, Nlgn2, Tcp1, Ndufs7, Ldha, Nedd8, Itpa, Rps15, Tns1, Nedd4, Inha, Mgp, Timm23, Pdk4, Alox15,
Cav1, Hipk1, Nap1l4, Ppp1cb, Mat2b, Nt5e, Ndufb10, Exosc4, C19h1orf198, Col1a1, Gda, Coq7, Tmed2, Lmcd1, Ttc19, Fam111a, C1qa, Eln, Abra, Laptm4b, Prdx1, Prps1, Aifm1, Hspe1, Sparcl1,
Inhbe, Adprhl1, Col5a1, Tmed7, Srsf5, Csrp3, Cox6a2, Prc1, Osbpl9, Hrg, Rnpep, Tob2, Dennd5a, Tceal9, Cfl1, Plcg1, Abcb6, Folr1, Wipf1, Hmga2, Hadhb, Trnt1, Anxa1, Gclm, Man1c1,
Plod2, Eif3h, Mif, Tagln2, Psme4, Bola3, Wbp1l, Thada, Pcca, Ap2m1, Lrp1, Mfap5, Cebpd, Psmb7, C1qc, Calm2, Tmem184b, Atp5mc3, Cycs, Pmpca, Plat, Tmem65, Schip1, Wbp2, Rps6,
LOC100125365, Hacd1, Fam98a, Myh9, Ppa1, Sae1, Arl8a, Eif5, Adora3, Rps8, Tfrc, Npy, Psmd11, Ccl2, Casq1, Ube2v2, Eif3g, Podxl, Lrpprc, Pdlim1, Hspb8, Hmgb2, Psmd3, Elmo2, Hnrnpm

Down-regulated or lower (300):
Rps11, Echs1, Lmod2, Palm2akap2, Tomm20, Psme2, Tomm22, Hhatl, Pmp22, Pacc1, Igfbp5, Alas2, Tmem38a, Araf, Ndufs6, Fam120a, Egln3, Ca14, Penk, Gja1, Pcbp1, Mrps24, Pln, Pfdn5, Cops6,
Rbbp7, Dhrs11, Cul3, Ccng1, Atp6v0b, Pacsin3, Mylk3, Mrpl42, Tpt1, Sypl1, Ybx3, Polr2i, Marchf6, Lamtor2, Mrps23, Rere, Cdc5l, Dock9, Suclg1, Pgap6, Selenop, Pkig, Depp1, Cidea, Zswim8,
Clybl, Macrod1, Efr3a, Clu, Fundc1, Hrc, Btbd1, Fhl2, Sugp2, Ca3, Sirt5, Zfand6, Vtn, Ndufa10l1, Pde4dip, Ldhd, Fbln5, Acaa2, Chpt1, Selenof, Dhrs7c, Vegfa, Acat1, Skap2, Smad5,
Uxt, Ube2g1, St3gal6, Mrps35, Ndufv2, Pgm2, Psmd13, Acadl, Gpc1, Sorbs2, Zfp330, Cs, Tpm1, Kcnt1, Ankrd13c, Slc25a20, Churc1, Nptn, Mrps12, Sod2, Ran, C10h5orf15, S100a16, Mrpl28, Fam162a,
Src, Pcsk7, Lsm14a, Aldh6a1, Ddx27, Hspb6, Col2a1, Tmem126a, Phpt1, Mrps16, Atp5f1c, Mpnd, Maf1, Ywhah, Fbxo11, Mpp1, Lix1l, Rpl6, Atp5f1a, Amfr, Csde1, Scn7a, Anp32e, Sub1, Vps51,
Bud31, Cox8b, Slc30a9, Plk2, U2surp-ps1, Rab3a, Dcn, Hopx, Inpp5a, Mgat3, Mlip, Pxmp2, Ssr3, Pyroxd2, Mpc1, Smpd1, Pkdcc, Ppif, Nnat, Pip5k1c, Pccb, Plpp3, Krcc1, C20h6orf136, Uqcrh,
Mef2a, Dcakd, Gtf2h5, Cox10, Ybx1, Mrps7, Etfb, Ciapin1, Pgk1, Pdlim3, Actr10, Gpx3, Ndufb8, Phldb1, Hk1, Mrpl41, Fitm1, Nudt3, Myadml2, Hand1, Qki, Tsc22d4, Hadh, Slc35f5, Ptpn11,
Hspa8, Ldaf1, Dgat2, Sert1, C10h17orf58, Smyd2, Hcfc1r1, Pcmtd2, Nnt, Eef2, Myadm, Mybpc3, Bag3, Emcn, Mxd4, Ucp1, Cpt1b, Sorbs1, Alkbh3, Slk, Spink8, Mrpl11, Eef1b2, Hsbp1, Hmgb1,
Efnb3, Kank1, Ccl5, Nars2, Apln, Doc2g, Pts, Wdr18, Hibadh, Hspa5, Ldb3, Slc12a7, Pdk1, Acsl1, Apbb2, Rgs5, Snrnp27, Rtn2, Psma6, Use1, Guk1, Secisbp2l, Ccnd2, Kmt2b, G0s2,
Bckdk, Fabp4, Grn, Clta, Pacsin2, Txndc15, Timm10, Ypel3, Acadm, Arl8b, Rps10, Egln1, Tpd52l2, Auh, Ltbp4, Rbis, Tnni3k, Zc3h15-ps3, Echdc2, Rpl10a, Tsen34, Plbd1, Klf4, Cavin1, Cipc,
Psmc2, Tpm2, Rhot1, Rnaset2, Ackr3, Txnip, Mknk1, Ei24, Irf7, Cited4, Clcn1, Slc38a2, Ivd, Cd74, Kgd4, Fam89b, Tnni3, Chst10, Napa, Ube2b, Cisd1, Ibsp, Bgn, Vim, Ndufb5,
Cxxc5, Sdhd, Lum, Psma4, Ankmy2, Pabir1, Txlnb, Rasl10b, Ckm, Lias, LOC100910973, Mtus1, Cltc, Cops2, Chmp5, Habp4, Ptp4a3, Pklr, Tmem147, Bckdhb, Ppp4r1, Sdhb, Tspan3, Acads, Prpsap2
